Set: GSE220520_1_v_2_ethanol_mouse
Species: Mus musculus (genes given as human orthologs)
Database: Harmonizome dataset RummaGEO Drug Perturbation Signatures
Description: wild type etoh lps replicate liver strain c57bl/6 sex male vs fat1+/ pair fed replicate liver strain c57bl/6 sex male (RummaGEO, )
Study: GSE220520
Link: https://rummageo.com/term-search?q=GSE220520
Set type: drug perturbation
Association: gene-drug perturbation associations by differential expression of gene following drug perturbation
Measurement: gene expression by RNA-seq

Increased expression (397):
AACS AADAC ABCA2 ABCB11 ABCB6 ABCC6 ABCD2 ABHD14B ABHD3 ABI3BP ACACA ACAD10 ACAD9 ACADSB ACLY ACO1 ACOT7 ACY1 ACY3 ADAMTS13 ADCY4 ADGRV1 AFM AFMID AGMO
AGXT AIFM3 ALB ALDH1B1 ALDH2 ALDH4A1 ALDH5A1 ALDH6A1 ALDH7A1 ANGPT1 ANGPTL2 ANGPTL3 ANGPTL6 ANKH ANO8 APLP2 AQP11 ARHGEF37 ARL6IP1 ARSB ASB10 ASGR2 ATG101 ATG3 ATP6V0D2
BKGD BPHL BTBD2 BTBD6 C17orf78 C8G CA2 CA3 CA5A CA8 CADM3 CASP9 CBX2 CCDC148 CCDC3 CCL27 CCND1 CCND2 CCS CD19 CD207 CD300A CD300LG CD5L CD72
CD79A CD99L2 CDADC1 CDC14B CES3 CFAP20 CLCN2 CLDN5 CLEC4F CMTM8 CNP COASY COL14A1 COL16A1 COL17A1 COL18A1 COLEC10 COLEC11 COMT CRHR2 CRYZ CYB5A CYB5B CYB5R3 CYP27A1
CYP2F1 CYP7B1 DAPK2 DBP DCAF11 DCLK3 DCT DDAH1 DDO DEPTOR DHDH DHFR DHRS3 DMAC2 DMGDH DPP4 DPYD DSCAML1 ECHDC1 ECHDC3 EFEMP1 EIF4EBP2 ELOVL6 EPOR ERG28
ETFA EXD2 F13B F8 FAAH FAAP100 FADS1 FAM185A FAM8A1 FARP2 FASN FBLN5 FBLN7 FBXO21 FBXO3 FECH FGFR3 FGGY FKBP4 FN3K FNIP2 FOXO4 FZD8 GABARAPL1 GALM
GAMT GAS1 GASK1A GATB GBA2 GBE1 GCAT GCDH GCH1 GCKR GCSH GHRL GLUL GM2A GPD1L GPLD1 GPR12 GPRC5C GPX5 GRB7 GRID1 GSTO1 GSTT1 HAAO HAGH
HARS2 HAUS4 HCFC1R1 HCN4 HDAC11 HECTD3 HGD HGFAC HOMER2 HPD HSD17B6 HSD3B7 IAH1 IDH3B IGFALS IGFBP2 IGSF10 IL15 IL1RAP INMT ISOC1 ITPKA IVD IZUMO4 KCNA2
KCTD12 KCTD2 KDSR KHNYN KLC4 KYAT3 L2HGDH LAMA1 LECT2 LHFPL2 LIN7A LIPC LMAN2L LPCAT3 LRIT2 LTBP4 LUM MACROD1 MAGIX MAMDC2 MAN2B1 MAOB MARCHF8 MARF1 MBL2
MCC MCCC1 MCEE ME1 METTL17 MGST3 MIB2 MID1IP1 MIPEP MLYCD MME MMP15 MPC2 MPDZ MRNIP MRPL50 MSMP MYCL NAALAD2 NADK NADK2 NCALD NECTIN3 NFIB NGEF
NGFR NHSL3 NIPSNAP1 NIT2 NOTUM NPAS3 NQO2 NRN1 NRXN1 NTN3 NTN4 NXPE2 OCLN OLFML1 OTC PAH PAMR1 PANK1 PAOX PAPSS2 PAX5 PCBD1 PCCA PCYOX1 PCYT2
PDGFD PDK1 PEX6 PGM2L1 PGRMC1 PIGR PINK1 PIPOX PKLR PLTP PLXDC1 POLG PON1 PPP1R37 PRELP PRKD3 PRKRA PRLR PROC PRODH PRODH2 PTGR3 PTH1R PTMS PXMP2
PYGL RAB40B RAB5B RBPMS2 RDX RELN RETREG2 RETREG3 RGN RIDA RNF128 RNF152 RNPEPL1 ROBO2 RPH3AL SARDH SC5D SCRN3 SDHA SEPHS2 SEPTIN4 SEPTIN6 SERPINA6 SERPIND1 SERPINF1
SESN3 SGMS2 SGPP2 SHF SHMT2 SLC16A11 SLC16A2 SLC16A7 SLC17A4 SLC1A2 SLC22A7 SLC27A5 SLC29A1 SLC31A1 SLC38A3 SLC39A8 SLC46A1 SLC66A2 SLC9A9 SNTA1 SORD SPATA22 SPATA2L SPATA6L SRD5A2
ST6GALNAC2 STARD4 SUCLG2 SUCNR1 SUDS3 SUN3 SUOX SYT3 TAOK3 TARS3 TBC1D31 TCEA3 TCF21 TECR TGFBI THRSP TIAL1 TIAM2 TIMP2 TK1 TLCD1 TLE2 TM7SF2 TMBIM6 TMEFF1
TMEM131L TMEM26 TMEM8B TMPRSS6 TNFRSF19 TOM1L2 TPPP TPRKB TXNDC16 UBE2H UGT3A1 UMPS UPP2 UQCC6 UROC1 VPS9D1 VSIG4 WDTC1 WEE1 ZCWPW1 ZFYVE21 ZNF706

Decreased expression (1488):
AAK1, ABCA1, ABCA7, ABCD4, ABCE1, ABCF1, ABCF2, ABCF3, ABR, ACBD3, ACER2, ACER3, ACKR3, ACOD1, ACOX2, ACP3, ACTB, ACVR1B, ADAM9, ADAMTS1, ADAMTS4, ADH7, ADM, ADM2, ADORA1,
ADORA2B, ADRB2, AEN, AFDN, AFG2A, AGAP1, AGFG1, AIFM2, AKAP12, AKIRIN1, ALDH3A1, ALDH3B1, ALDOA, ALG12, ALG2, ALKBH6, ALPK1, ALPL, AMBP, ANAPC10, ANAPC16, ANGPTL4, ANKIB1, ANKRD2, ANKRD39,
ANO10, ANP32E, AOAH, AP2A1, AP3S1, APAF1, APCS, APEX2, APOA4, APOBEC3H, APOLD1, APPL1, ARCN1, AREL1, ARF4, ARF6, ARFGAP1, ARFGAP3, ARFIP1, ARFIP2, ARG2, ARHGAP1, ARHGDIA, ARHGEF5, ARID3A,
ARIH2, ARL15, ARL16, ARL2BP, ARL4A, ARL6, ARMC12, ARMC5, ARMCX4, ARSG, ASB4, ASB5, ASB6, ASNS, ASPRV1, ATF4, ATF6B, ATG12, ATG13, ATG16L2, ATG4A, ATG9B, ATOSB, ATOX1, ATP11A,
ATP2A2, ATP6AP2, ATP6V0A1, ATP6V0C, ATP6V1G1, B3GALT1, B4GALT1, BAAT, BAG3, BAG5, BARX2, BAZ1A, BBLN, BBS12, BBS4, BBX, BCAP29, BCKDK, BCL2L1, BCL3, BCL6B, BCL7B, BCO1, BECN1, BET1L,
BHLHA15, BIN3, BLOC1S3, BLZF1, BMAL1, BMI1, BMPER, BOP1, BORCS7, BPGM, BRIX1, BRMS1, BRPF1, BST1, BUB3, BYSL, C11orf24, C11orf52, C11orf58, C12orf60, C14orf119, C18orf54, C19orf47, C1orf116, C1orf226,
C21orf91, C2CD5, C5AR1, C7orf25, CA13, CA4, CAD, CADM4, CALB2, CALCR, CALR, CALU, CAMK2D, CAMK2N2, CAMTA2, CANT1, CAP1, CAPG, CAPZA1, CAPZA2, CASKIN2, CASZ1, CBLB, CC2D1A, CC2D1B,
CCAR1, CCDC120, CCDC122, CCDC125, CCDC134, CCDC14, CCDC149, CCDC43, CCDC66, CCDC86, CCDC97, CCDC9B, CCL2, CCL5, CCNG1, CCP110, CCR1, CD28, CD2AP, CD2BP2, CD300LF, CD33, CD38, CD63, CD93,
CDA, CDC42SE2, CDH3, CDIPT, CDK2AP1, CDK2AP2, CDK9, CDKN1A, CEACAM16, CEBPD, CELSR3, CENPT, CEP170, CEP76, CEP97, CERKL, CFAP157, CFAP210, CFAP69, CFB, CFL1, CH25H, CHD7, CHD9, CHI3L1,
CHMP4B, CHPF, CHPF2, CHRNA9, CIB4, CIDEC, CIRBP, CKS1B, CLBA1, CLCF1, CLCN1, CLCN5, CLDN14, CLDN2, CLEC4D, CLEC4E, CLEC5A, CLIP2, CLPTM1L, CLTB, CLVS2, CNBD2, CNOT9, CNTNAP1, COG3,
COG8, COL4A1, COL4A2, COMMD9, COPG1, COQ8B, COX15, COX18, CPB2, CPNE8, CPSF2, CREB3L1, CREB3L2, CRELD2, CRISPLD2, CRLF2, CRNKL1, CRTAM, CRTC2, CRYBB3, CSGALNACT2, CSNK1A1, CSTB, CTBS, CTDP1,
CTPS1, CTSL, CTTN, CUL7, CUL9, CXCL14, CXCL9, CXCR2, CYB561, DAP, DAPK3, DBN1, DBNDD2, DCAF13, DCAF15, DCAF5, DCAKD, DCP1B, DDA1, DDIT3, DDIT4, DDX1, DDX18, DDX21, DDX24,
DDX28, DDX39A, DDX39B, DDX49, DDX50, DDX56, DENND10, DESI2, DHX38, DLGAP2, DMXL2, DNAH2, DNAJA2, DNAJA4, DNAJB11, DNAJB5, DNAJB9, DNAJC10, DNAJC12, DNAJC16, DNAJC18, DNAJC21, DNAJC3, DNHD1, DOK3,
DONSON, DOT1L, DPAGT1, DPEP2, DPEP3, DPH3, DPH5, DPP9, DPY19L1, DRAM1, DSTN, DUS2, DUSP2, DUSP8, DXO, DYNC1LI1, DYNLT2, E2F4, EAF1, EBI3, EBNA1BP2, EDEM3, EDN1, EDNRA, EFCAB5,
EFNA3, EFTUD2, EHD1, EIF1AD, EIF2AK3, EIF2B1, EIF2B2, EIF2B3, EIF4A1, EIF4E, EIF4ENIF1, EIF4G3, EIF6, ELL, ELMO1, ELOVL7, ELP3, ELP5, EME2, EMILIN3, ENC1, ENKUR, ENPP4, ENTPD7, EOGT,
EPB41, EPPK1, ERCC3, ERH, ERO1A, ERP27, ETFBKMT, ETV4, EVA1C, EWSR1, EXOC5, EXOSC1, EXOSC2, EYA3, EZR, F11R, F2RL3, FAAP20, FABP4, FAM107A, FAM131C, FAM133B, FAM135A, FAM187B, FAM199X,
FAM204A, FAM222A, FARSA, FASTK, FASTKD4, FAT1, FBP1, FBXL19, FBXO2, FBXO31, FBXO44, FBXW11, FBXW5, FCAMR, FCF1, FEM1A, FEZ2, FFAR4, FGA, FGB, FGG, FGL1, FGR, FHIP2B, FIBP,
FICD, FKBP1A, FKBP5, FKRP, FLAD1, FLOT1, FLOT2, FLYWCH1, FMNL1, FMNL2, FNDC3B, FOSL1, FOSL2, FOXK2, FOXL1, FOXP4, FOXRED1, FPR2, FRY, FRZB, FSD1, FTSJ3, FXYD5, FYB2, GADD45G,
GAN, GAR1, GAREM1, GARS1, GAS2L1, GAS6, GATA2, GATA6, GATAD2A, GBA1, GDAP1L1, GDE1, GEMIN6, GET4, GFPT1, GFPT2, GIN1, GINM1, GIT1, GJA1, GJA4, GJB2, GJC3, GLA, GLYATL3,
GLYR1, GMPPA, GMPPB, GNAT1, GNB1, GNL2, GNPDA2, GOLGA4, GOLGA5, GOLPH3L, GOLT1B, GORAB, GORASP2, GOSR2, GOT1L1, GPATCH2L, GPATCH3, GPATCH4, GPKOW, GPN2, GPNMB, GPR107, GPR31, GPR35, GPR39,
GPR55, GPRC5A, GPRC5B, GPT2, GPX3, GRB10, GRHPR, GRID2, GRINA, GRIPAP1, GRN, GRWD1, GSKIP, GSR, GSTCD, GTF2A2, GTF2E1, GTF2E2, GTF2F1, GTF3C6, H6PD, HACD3, HAPLN4, HARS1, HDC,
HEATR1, HEATR3, HEG1, HELB, HESX1, HEXIM1, HGH1, HIF1A, HILPDA, HIRA, HM13, HMCES, HMCN2, HMOX1, HNF1B, HNF4A, HNRNPA1, HNRNPL, HP, HPRT1, HPX, HSP90AA1, HSP90B1, HSPA13, HSPA5,
HSPB8, HSPB9, HSPBAP1, HTR2A, HUNK, HYOU1, IBTK, ICAM1, IER3, IER5, IFRD1, IFT57, IFT74, IGSF9, IK, IKBKE, IL10, IL18RAP, IL1R1, IL1R2, IL20RB, IL22RA1, IL36G, IL4R, IMP4,
INAFM2, INHBB, INSC, INSIG2, INTS5, IPPK, IQCK, IRAK3, IRF7, ISYNA1, ITGA2, ITGA5, ITGA7, ITGAM, ITIH3, ITIH4, ITPA, ITPRIP, ITSN1, JADE2, JAK3, JMJD7, KATNB1, KCNJ8, KCNT2,
KCTD13, KCTD15, KCTD17, KCTD18, KCTD5, KDELR2, KDF1, KDM4A, KIF3B, KIF5B, KIF9, KLF3, KLHDC10, KLHL18, KLHL2, KLHL29, KLK9, KRAS, KRI1, KRT18, KTN1, L3MBTL3, LAMA5, LANCL3, LBP,
LCAT, LCN2, LDHA, LEPROTL1, LGALS3BP, LGMN, LIG4, LIMK2, LINS1, LITAF, LMAN1L, LMNA, LMO4, LNX2, LOX, LPAR1, LPIN3, LRFN3, LRG1, LRP12, LRRC20, LRRC41, LRRC47, LRRC58, LRRC59,
LRRC70, LRRFIP1, LSG1, LSM12, LTB4R, LTBR, LTF, LTV1, LURAP1L, LUZP1, LYSET, LYSMD3, LYVE1, MAD2L2, MAEA, MAK16, MAMSTR, MAN2A1, MANF, MAP1LC3B, MAP2K4, MAP3K14, MAP3K6, MAP3K8, MAP4K4,
MAP7, MAP7D1, MAPK13, MAPK7, MAPRE1, MARCHF9, MARK2, MARK4, MARVELD3, MAT1A, MAT2A, MB21D2, MBD1, MCEMP1, MCTP2, MCTS2, MDFI, MDM2, MED15, MED19, MED24, MED8, MEFV, MEGF8, METTL1,
METTL9, MGARP, MGAT5, MIER2, MIGA1, MIOX, MLLT1, MLXIPL, MMADHC, MMP14, MMP25, MMP28, MMP8, MMP9, MORC4, MORF4L2, MOSMO, MPG, MPHOSPH10, MPHOSPH6, MPI, MRAP, MRE11, MROH1, MRPS18B,
MRTFA, MS4A4A, MSANTD4, MSANTD7, MSRB3, MTA3, MTDH, MTHFD1L, MTHFD2, MTHFR, MTNR1B, MUC1, MVP, MXD3, MYBBP1A, MYBL1, MYD88, MYDGF, MYEF2, MYO15B, MYO16, MYO7B, MYO9B, MYPOP, N4BP1,
NAA40, NACC1, NAP1L1, NAPSA, NARS1, NAT10, NCDN, NCEH1, NCK1, NCOA5, NCSTN, NDE1, NECAP2, NEK6, NEK7, NEK9, NELFA, NEMF, NEU3, NFATC2IP, NFIA, NFKBIA, NFKBIB, NFKBIE, NFKBIZ,
NFXL1, NGDN, NID1, NIP7, NIPA2, NKIRAS1, NKX3-1, NLE1, NLRP12, NME6, NME7, NMT1, NNMT, NOAZFP, NOB1, NOC3L, NOCT, NOL11, NOL12, NOL3, NOL6, NOLC1, NOM1, NOP14, NOP56,
NOP58, NOS1AP, NOS3, NOSIP, NOSTRIN, NPHP1, NPNT, NPRL3, NPY, NRAS, NRBP2, NRG4, NRIP3, NSF, NSRP1, NSUN3, NT5C2, NTMT1, NUBP1, NUBP2, NUCKS1, NUCLEOLIN, NUDT18, NUDT5, NUP42,
NUP98, NUS1, OCSTAMP, OFD1, OLFM4, OLR1, OPLAH, OPN3, OR10J5, ORM1, OSBP, OSBPL10, OSGIN2, OSMR, OTUB1, P3H1, PA2G4, PABIR1, PAF1, PAK2, PAK4, PALLD, PALM2AKAP2, PARP3, PARS2,
PAWR, PBDC1, PBX3, PBXIP1, PCBP3, PCGF2, PCM1, PCSK1, PCSK5, PDCD11, PDE10A, PDE12, PDE4D, PDIA3, PDIA4, PDK3, PDK4, PDLIM7, PDSS1, PDZRN3, PEDS1, PELO, PES1, PFKFB2, PGAM5,
PGLYRP1, PGM1, PGM3, PGS1, PHF20L1, PHF21B, PHF5A, PHF6, PHKA1, PHKG2, PHLDA3, PICALM, PICK1, PIDD1, PIGF, PIGS, PIK3C2A, PIK3IP1, PIK3R3, PINX1, PITPNA, PITPNM1, PIWIL2, PJA2, PKM,
PLA2G12A, PLA2G7, PLAA, PLAT, PLAUR, PLCL1, PLD1, PLEC, PLEKHA1, PLEKHA7, PLEKHG4, PLEKHM2, PLIN2, PLIN4, PLK3, PLPP5, PLRG1, PMM2, PNKP, PNO1, POLE3, POLE4, POLK, POLR1E, POLR3D,
POM121C, POU6F1, PPA1, PPARD, PPIP5K1, PPM1G, PPP1R12C, PPP1R14B, PPP1R18, PPP1R21, PPP2R1A, PPP2R5B, PPP2R5C, PPP3R1, PPRC1, PQBP1, PRCP, PRDM4, PREB, PRELID2, PRELID3A, PRELID3B, PRG4, PRKAA1, PRKCSH,
PRMT1, PRMT2IP, PRMT5, PRMT6, PROCR, PROK2, PROS1, PRPF31, PRPF38A, PRPF40A, PRR5, PRRG4, PSAT1, PSEN1, PSMB3, PSMB5, PSMC4, PSMC5, PSMD13, PSMD4, PSMD8, PSME3, PSME3IP1, PSMF1, PSPC1,
PSTPIP1, PTBP1, PTK2, PTPN1, PTPN11, PTPN21, PTPRN2, PTRH1, PTX3, PWP2, PXK, PYM1, QPCTL, QRICH1, QRSL1, QSOX1, QSOX2, QTRT1, R3HCC1L, RAB11FIP4, RAB18, RAB1A, RAB31, RAB34, RAB35,
RAB4B, RAB7A, RABEPK, RABL3, RAD17, RAD18, RAD23B, RAP1GAP2, RAPH1, RARS1, RASD1, RASIP1, RASL10B, RASSF1, RAVER1, RBM3, RBM42, RBPMS, RCAN2, RCC1L, RCE1, RDH13, RELB, RELT, RFXANK,
RGCC, RHBDD1, RHBDD2, RHBDF1, RHBDF2, RHNO1, RHOC, RHOJ, RHOQ, RIC8A, RILPL1, RIMS2, RINT1, RIOK1, RIOK3, RIPK4, RLF, RLIM, RMND5B, RNASE12, RNF10, RNF121, RNF144A, RNF149, RNF185,
RNF20, RNF25, RNPS1, ROM1, ROR1, RP9, RPAP3, RPF2, RPL7L1, RPN1, RPS6KA4, RPS6KB1, RPS6KL1, RPUSD3, RRAGA, RRAS, RRP12, RRP1B, RRS1, RTCA, RTN4RL2, RUNDC3A, RUNX1, RUSC1, RUSC2,
S100A11, S100A8, S100A9, SAA4, SACK1A, SACK1C, SAP30BP, SART3, SBF1, SBNO2, SCAMP5, SCARA5, SCFD1, SCN8A, SCRG1, SCYL2, SDAD1, SDC1, SDCBP2, SDE2, SDF2L1, SDSL, SEBOX, SEC11A, SEC13,
SEC22B, SEC23B, SEC23IP, SEC24D, SEC61A1, SEC63, SECISBP2, SELE, SELENOS, SELL, SELP, SEMA3A, SEMA4C, SEMA6B, SEMA7A, SENP6, SEPTIN11, SERINC1, SERINC3, SERP1, SERPINA10, SERPINE1, SERPING1, SETX, SEZ6L2,
SF3A3, SF3B3, SF3B4, SFR1, SFT2D3, SFTPD, SGSM3, SH3PXD2B, SHB, SHC1, SHKBP1, SIRT6, SKAP2, SKIL, SLAMF9, SLC10A6, SLC11A2, SLC12A4, SLC13A5, SLC16A1, SLC16A3, SLC16A6, SLC1A5, SLC25A12, SLC25A28,
SLC25A51, SLC2A1, SLC2A6, SLC30A5, SLC30A7, SLC35A4, SLC35B1, SLC35B3, SLC35C1, SLC35E1, SLC35F6, SLC36A4, SLC37A1, SLC39A10, SLC39A13, SLC39A14, SLC39A6, SLC39A7, SLC40A1, SLC41A1, SLC41A2, SLC41A3, SLC45A3, SLC52A2, SLC66A1,
SLC6A8, SLC75A1, SLC7A1, SLC7A6, SLC9A6, SLCO3A1, SLPI, SLTM, SLX4, SMARCAD1, SMARCD1, SMG5, SNIP1, SNX10, SNX11, SNX12, SNX7, SOCS3, SOD2, SPATA24, SPATA46, SPATS2, SPCS2, SPECC1, SPHK1,
SPINDOC, SPNS1, SPON1, SPPL2A, SPPL3, SPRED3, SPRYD3, SPSB1, SPSB3, SRGN, SRP19, SRP68, SRPRB, SRSF3, SRXN1, SSBP4, SSR1, SSR2, SSR3, SSX2IP, ST7, ST8SIA3, STAM2, STARD6, STAT3,
STC1, STEAP1, STEAP4, STIMATE, STING1, STRA6, STRBP, STRN4, STT3B, STX18, STX6, STXBP2, SUCO, SUFU, SUGP1, SUMF2, SUMO3, SUPT5H, SURF4, SUSD1, SUSD6, SYBU, SYN2, SYNCRIP, SYNJ1,
SYNPO, SYT11, SYT12, SYTL3, SYVN1, TAB2, TACC2, TADA2B, TAF1C, TAF2, TAGLN2, TANC2, TANK, TAOK2, TAPT1, TAT, TATDN2, TAX1BP3, TBC1D24, TBC1D25, TBCB, TBCD, TBK1, TBL1XR1, TBL2,
TBL3, TCEAL5, TCERG1, TCF12, TCOF1, TCTN3, TDG, TECPR2, TENM1, TEX38, TFG, TFRC, TGM2, THBD, THOC5, THPO, THUMPD1, TIFA, TIGAR, TIMP1, TIMP4, TINAGL1, TIPIN, TJP2, TLE3,
TLNRD1, TM4SF4, TMA16, TMC7, TMED10, TMED2, TMED3, TMED4, TMED5, TMED7, TMED9, TMEM120A, TMEM125, TMEM138, TMEM154, TMEM161A, TMEM161B, TMEM167A, TMEM181, TMEM184C, TMEM198, TMEM209, TMEM212, TMEM214, TMEM248,
TMEM263, TMEM39A, TMEM41A, TMEM43, TMEM62, TMEM71, TMEM82, TMEM87B, TMIGD1, TMPRSS2, TMX4, TNFAIP3, TNFRSF12A, TNFRSF1A, TNFRSF1B, TNFRSF9, TNFSF13B, TNIP1, TOE1, TPCN2, TPD52, TPM1, TPM3, TPM4, TPRN,
TRAF1, TRAF3, TRAK2, TRAM2, TRAPPC10, TREM1, TREML2, TRIM27, TRIM3, TRIP6, TRMT2A, TRMT6, TRMT61A, TRMU, TRPV2, TRUB2, TSEN54, TSLIG3A, TSPO, TSPYL2, TSR1, TSR3, TSSC4, TTBK2, TTC1,
TTC12, TTLL11, TTLL8, TTPAL, TUBA1C, TUBA8, TUBB3, TUBB4B, TUBGCP2, TUBGCP5, TUT1, TWF1, TXLNA, TXNDC11, U2AF1, UBA2, UBA5, UBAP1, UBE2G2, UBE2J1, UBE2J2, UBFD1, UBL4A, UBXN8, UCHL1,
UFD1, UFL1, UFM1, UNC45A, UNG, UPF2, UPP1, URB2, URGCP, URI1, USO1, USP35, USP39, USP43, UTP20, UTP4, UVSSA, VAMP5, VASP, VCAN, VMA22, VMP1, VPS26C, VPS37B, VPS37C,
VPS53, VTA1, VTN, VXN, WARS1, WASF2, WDR25, WDR43, WDR46, WDR70, WDR74, WDR90, WFDC2, WFS1, WHR1, WNT5A, WSB1, WSB2, WTAP, WWP2, XBP1, XPNPEP1, XPO4, XRRA1, XTBD1,
YIPF5, YKT6, YPEL4, YRDC, YTHDC2, ZBTB21, ZBTB35, ZBTB37, ZC3H12A, ZC3H12D, ZC3H13, ZC3H7A, ZCCHC9, ZDHHC12, ZDHHC13, ZDHHC3, ZFAND2A, ZFHX2, ZMAT2, ZMAT3, ZMPSTE24, ZNF25, ZNF324, ZNF385A, ZNF410,
ZNF512B, ZNF513, ZNF518B, ZNF593, ZNF653, ZNF687, ZNF746, ZNF777, ZNRD2, ZNRF1, ZSWIM1, ZSWIM4, ZWINT
